Compound: niflumic acid
Species: Homo sapiens
Database: DSigDB
Evidence: expression signature from Connectivity Map microarrays

Up in MCF7 cells (8):
- IFI6 (interferon alpha inducible protein 6)
- IFIT1 (interferon induced protein with tetratricopeptide repeats 1)
- IRF9 (interferon regulatory factor 9)
- ISG15 (ISG15 ubiquitin like modifier)
- OAS1 (2'-5'-oligoadenylate synthetase 1)
- RIGI (RNA sensor RIG-I)
- SP110 (SP110 nuclear body protein)
- STAT1 (signal transducer and activator of transcription 1)

Up in PC3 cells (1):
HSPA6
